Gene set: A-CA-04-2009(H1N1)_12Hour_23935999_GSE47962
Species: Homo sapiens
Database: Harmonizome dataset GEO Signatures of Differentially Expressed Genes for Viral Infections
Study: GSE47962
Link: http://www.ncbi.nlm.nih.gov/geo/query/acc.cgi?acc=GSE47962
Set type: virus perturbation
Association: gene-virus associations by differential expression of gene following viral infection
Measurement: gene expression by microarray

Increased expression (300):
XRN1, LOC554207, WHAMM, ZNF518B, SAMD9L, CDKL5, CDC27, RAB43, OSCAR, SSU72, BTN3A3, FEZ2, SP110, RIPK2, COL24A1, MX1, RNF114, XAF1, IFIT5, MX2, SLC31A1, TRIM25, CFLAR, UBXN2A, NMI,
EIF2AK2, MAMDC4, SLC15A3, CD40, FOSL2, IFIT3, ZNF562, MAST4, IFI6, ADRB3, FGFR4, BCAR1, GPC2, HMGCS1, BLTP3A, CHMP2B, NECAP1, AP1G1, GNE, RICTOR, CA5B, GPATCH3, POU5F1P3, ETFDH, PUS7,
LAP3, FHIT, HSH2D, IFI27, RIGI, UBE2D3, ZCCHC8, CREB1, ZNF107, NFIL3, BATF2, TLR2, USP30-AS1, PSME2, KLF11, ALPK1, PAIP1, SP3, NAPG, MT1L, OAS3, LOC440934, RFX5, TADA2B, HSCB,
CLIC4, AZI2, DDX60L, STARD4, C6orf62, VMP1, GCNT2, PCGF5, TARS1, CEACAM19, RNF217, PLEKHA2, TMEM41A, RSAD2, LOC100270746, DHX58, TNFSF9, PARP14, TOR1AIP2, SOWAHC, TOR1B, ZBP1, PHF11, THEMIS2, GTPBP1,
SLC29A2, C1R, KRT76, RASSF2, PTGFRN, EEIG2, TUT7, PLEKHA4, PNPT1, STOML1, PCMTD2, HERC5, PLPP6, ACE2, MSMO1, MT1H, RLIM, RTP4, CCIN, CH25H, TENT2, WAC, ARHGAP1, PXK, IFI44,
LGALS9C, GPKOW, TACSTD2, PRKAR2B, DTX3L, OPTN, TICAM1, APOBEC3G, FAAH2, OAS2, USP18, SCARB2, LARGE1, STC2, BLZF1, LCOR, NTN3, FAM53B, BCL2L14, POMP, PANX3, MT1A, ZNF121, PRAM1, CCPG1,
PRRG4, ISG20, TAP1, SLC25A28, DYNLL2, KPNB1, HP1BP3, TBK1, PLAAT2, IRAK1, NUB1, NTNG2, FKBP5, ESRP1, TMEM128, FAM120C, SLC17A4, DNM1L, PARM1, ENDOD1, BRD7, MXI1, KIAA1217, CXCL9, ACAT2,
SRRM1, SHFL, WASHC4, CEP350, C17orf100, ANKRD36BP2, SERPINB8, RASSF3, SLC18B1, SOCS3, CYP2D6, OPLAH, ZNF618, KCNK5, SMG1, IER2, APOL2, PDZD2, WASF1, MRPS15, ELP3, KHNYN, TRIM26, TMEM268, SCIN,
MCTP2, IFIT2, GCA, GPBP1, PPP1R3C, TRAPPC3, IFIH1, DYNLT2, ZNF418, RASD1, ADAM6, CARINH, HERC6, ASH1L-AS1, HCG4, SP100, CNP, IFIT1, STAT1, MT1G, PYY, FMR1, SMG1P1, LOC100506123, SMA4,
RBMXL1, CWC25, LYPD5, SLC7A6OS, CAPN1, GPD2, CXADRP2, PLIN5, RESF1, ADAM28, ABAT, ZC3HAV1, PROKR1, ALDH2, PAOX, EPSTI1, IBTK, GCC1, EAF1, C1RL, MAB21L3, SUSD3, PLSCR1, MIS12, BICDL2,
DDX60, KDM6A, BTN3A1, RELB, ADAM10, MTMR1, GZF1, CD55, BAHCC1, TRIM38, STAT2, JAK2, SERTAD1, DIS3, ZDHHC2, FAM180A, PTPN2, STX16, DUSP12, LNPEP, PSMA3, HS3ST1, IRF7, TUBD1, CALCOCO2,
HBEGF, MTHFR, NCOA7, CASP7, RASGRP3, ADGRV1, A1CF, MVD, MCUB, NR4A2, TRIM22, KCNJ16, SAP18, KCTD6, CCDC71L, ZNF438, ZNF394, PHACTR4, RAD1, NECTIN2, PADI2, DNAJB14, AUH, SAMD9, AKIP1

Decreased expression (300):
RWDD2B, FNIP2, ZHX3, CENPO, GIT1, TUBB4B, GLRX5, CDPF1, ATP6V0E2-AS1, PHACTR2, MRPL20, ZNF233, RPP40, RAP1GAP, AKAP13, FAM169A, DRC8, PPP1R14B, C19orf73, TECPR2, NUDT3, PIGV, PRKAB2, MEX3B, LOC100506098,
TP53TG1, CBX5, MIR600HG, AQR, ZNF709, SCHIP1, GCSH, PYCR2, HSBP1, UBE2L3, CENPBD1P, PREPL, ATP1A1, PDIA4, TCFL5, EBNA1BP2, SRSF10, DARS2, TCEAL9, SLC22A16, LRRC37BP1, PARK7, ZNF93, ZNF214, WWOX,
FOXA2, SELENOH, PSMD4, ZYG11B, MRPL34, ACSF2, ZC3H8, RADX, LTBP1, PPT2, ITGB3BP, GEMIN8, DHX40, DBN1, GCLM, CTPS1, IFT25, RBM17, MEAF6, RBM27, PTRHD1, DDB2, SNAP47, MXD4, SERF1B,
LRRC37B, LY6G5C, CFAP96, ISCU, SLC29A1, ANAPC11, HSPB1, YARS2, CNTLN, FDXR, MARVELD2, CAPRIN1, SEC61B, ZFYVE28, GALNT2, PKP4, MAPK9, BAG2, CGRRF1, ZNF684, PABPN1, RB1CC1, BOLA1, EXD2, ARHGDIB,
DAD1, HDGFL3, ZG16, ABHD15, KLHL24, MORN2, CDC42BPA, SLC27A5, UQCR11, GCSHP3, TXN, LOC100287015, TFDP2, DTWD1, IFT20, MTHFS, RABEPK, NUDT7, RNFT1, GRB2, ATP5PO, DNAJB1, GRPEL1, SLAIN2, CDC14B,
NRBP2, MORN4, ZNF253, SPR, NID1, KGD4, CAMK2G, FAM216A, PPARGC1A, ATP2B4, KCNMB2, RTN4, TMEM42, ST6GALNAC6, DOLK, RPP25L, TRIM8, CUL7, TSPYL1, CLCN5, MAP1LC3B, DYNC1LI2, ZNF770, NQO1, LOC257396,
GEMIN8P4, ABHD6, MRPL50, NUDT4, BIK, ZNF329, MKKS, ATG4C, TMEM50B, KLHDC1, JPH1, PDE6B, UBE2I, SPHAR, RNF7, CAV1, TEAD2, DNAJB2, COL21A1, FDX1, RPAP3, GFER, PSMB5, NDUFB3, PCBD1,
SPIN2B, CCT5, DRC12, VCF2, DCLRE1B, ZNF845, MRPS17, RGS5, TPGS2, DCAF6, FGGY, YEATS4, HEATR1, CCDC121, CYB5D1, ATP6V0E2, NAA40, BTBD16, SINHCAF, PGPEP1, PBX3, OXSM, AGPS, TMT1A, LRPAP1,
DNAJB6, ZNF593, ALKBH5, LINC01963, GPN1, AGR3, RIPK4, MAJIN, DYRK3, ZNF678, ZNF71, FXR1, INPP5K, RETREG2, FBLIM1, FAM187A, CRLS1, TOMM5, CCDC167, LOC642852, LOC400684, MRPL15, FBXL20, HS1BP3, SLC25A51,
TOM1L2, S100A13, SNRNP25, LRRC23, ARL3, SECISBP2L, ETFB, NCOA5, PFDN5, SBNO1, PPIP5K2, RPA1, MDP1, UGT2B15, IFITM10, CCT6A, RBFA, MLH1, PPIA, ZFP62, ELMOD2, PCDH7, MDH2, ZNRF1, TMEM25,
SIK1, LOC100506844, RAB11FIP4, CALM1, ZNF688, CNTRL, MTRES1, GFOD2, HBD, SPAG1, RBP1, AASDHPPT, PSTK, NHERF1, THOC1, UTP25, RAB40B, SSBP4, ASNSD1, GPRASP3, FMN2, CAPS, AMZ2, LIAT1, GADD45G,
CACYBP, SLC60A2, HSPD1, RSU1, RRP8, SLC16A14, PPP3CA, GPC1, FAM86C2P, CIMAP3, PET100, SRPK2, ABCA10, MRPL52, PFN2, SNAP29, SFR1, MRPL58, PARP2, VPS35, CNOT10, HSD11B1L, POMT1, RNF128, STARD9
